CP-690334-01-4558
Homo sapiens, Harmonizome dataset CMAP Signatures of Differentially Expressed Genes for Small Molecules

Set type: small molecule perturbation
Association: gene-small molecule associations by differential expression of gene following small molecule perturbation
Measurement: gene expression by microarray

Increased expression (100):
SEC14L4, PLA2G6, MRTFA, THEMIS2, DTNA, VPS45, FGFR2, PLD1, PSMB1, RBM12B, MAP2, GLI2, SLC17A4, SOX10, CD58, SRGAP3, TRIM2, PSORS1C1, KANSL3, LOC157562, ZNF609, TMT1A, TTC12, PDLIM3, HTR7,
H3C2, CTNND2, DOK4, LOC202181, FCGR2B, RUNX1, KRTAP1-3, AMT, NDUFB7, SRD5A2, CACNG5, EIF4G2, KLHL29, APBA1, EPB41L5, NCBP1, BTG2, TXNRD2, CNNM4, NKTR, IL1RAPL2, RARA, KAZALD1, SMPD2, DST,
SNAPC4, CYTH1, KIF5C, PTCRA, COX6A2, CCN2, FYB1, KERA, RAB3IL1, SCN11A, HPCA, SDHD, B3GNT4, H2BC14, IFNA14, DHRS2, CPT1A, CRYGD, ZCCHC14, CYB5R2, OR2H2, KIAA0040, CR1, ERO1B, TRD,
ANGPT4, TDRD1, SCN1B, GALNT3, RCN3, C22orf46P, VLDLR, ADARB1, GOLGA6A, MINDY2, LOXL3, DCHS2, CCDC40, SIRT4, AFDN, TTN, ACRV1, SLC34A2, TMEM212, PCDH12, PLVAP, CCDC102B, NRG2, SERPINI1, FH

Decreased expression (100):
AKR1B1, LOC729164, GIT1, ASPHD1, P2RY6, GLS2, TEDC2, KLF3, NME5, DDIT4, TRIM25, EHF, PTGFR, GALNT14, AGPAT4, CLIC3, CXCL1, MATCAP2, SPAG4, DENND2D, SERPINB5, CLN6, HOOK1, HAS2, NTSR1,
FHIP2B, KRT6A, ZNF747, POLR3D, AEN, CPEB1, PTGS2, DNAH7, INCENP, TRIM45, ABHD8, RTL10, FLRT3, MPP3, KRT8P12, KCNN4, DUSP8, SLC4A8, CTDSP1, ZNF248, PYCARD, GABBR1, ARHGAP10, USP20, FPGS,
PARP3, UBL4A, SARS2, NOD1, ARL14, SMYD5, EFNA3, ARHGEF1, FUT1, PSMB8, EFNB1, ARAP3, JUNB, QTRT1, EVPL, LSM14B, ARL15, FMO4, CCDC68, THBS3, LOC390998, PPP4R3B, CEMIP, NLRX1, CLCF1,
FAAP100, LYPD1, SYT17, CHMP6, MAGEF1, MACROH2A2, MT1M, SPEG, NAA80, RHOBTB2, PGPEP1, ADAMTS1, CYP27B1, PAK6, WDR19, CXCL6, FAM186A, ATAT1, NDP, KMT5A, GMEB1, ZNF768, NME6, RUSC2, FAM131B
